# Involvement Motor Mir-218 Als GSE136409 1

Organism: Mus musculus
Source: Enrichr library RNAseq Automatic GEO Signatures Mouse
Set type: genes differentially expressed between conditions of a GEO RNA-seq study

Up-regulated or higher (250):
Aard, Abcc1, Ablim1, Acot1, Acta2, Actn1, Aldh1l1, Amd2, Amotl1, Ankrd10, Ankrd6, Anln, Ap3m1, Apln, Arhgap11a, Arl6ip1, Arl6ip6, Arpc1b, Aste1, B2m, B3galt2, B3gnt5, Bbip1, Bbx, Birc5,
Btg1, Btg2, C1qtnf3, Cadm1, Calb1, Cald1, Camta1, Canx, Cav1, Cav2, Cavin3, Cbfb, Ccn4, Ccna2, Ccnb1, Ccnd1, Ccnd2, Cd109, Cd44, Cd81, Cd9, Cdca2, Cdca3, Cdk1, Cdk2ap1,
Cenpa, Cenpe, Cenpf, Cggbp1, Cimip2a, Ckap2, Clic4, Cnn1, Cnn2, Cnot6l, Col4a5, Col5a2, Copg2, Crym, Ctdsp1, Ctnnal1, Cybrd1, Cyfip1, Dbi, Dglucy, Dhfr, Dnah14, Dnajb9, Dnajc9, Dut,
Dynlt3, Eda2r, Eea1, Egr1, Ehd4, Elf5, Epha4, Eri1, Esd, Ezr, Fabp7, Fam111a, Fbxo5, Fcgr2b, Fcho2, Flvcr1, Fn1, Foxm1, Frmd8, Furin, Gask1b, Gja1, Gm10340, Gm15280, Gm2316,
Gm3512, Gng5, Gpd2, Gpm6b, Gpr22, Gsto1, Gxylt2, H2az2, Hbegf, Hebp1, Helz, Hes1, Hmgb2, Hmgn1, Hmmr, Hopx, Hsp90ab1, Ier5, Igfbpl1, Ikzf5, Irak1, Jam2, Jarid2, Kcne5, Elk3,
Kcnmb2, Kif1c, Klf7, Klhl13, Knstrn, Kpna2, Laptm4a, Larp7, Lgals1, Lgals3, Litaf, LTO1, Mab21l3, Mad2l1, Marf1, Mcm4, Mcm6, Mcm7, Msn, Myadm, Mybl1, Myl12a, Myof, Nacc2, Nap1l5,
Ncaph, Neurod1, Nfe2l2, Nfia, Nfib, Nhsl2, Npc2, Npnt, Nusap1, P4ha1, Pcdh19, Pclaf, Pcna, Pdia3, Pdia6, Pdlim1, Pdpn, Pik3r3, Pkp2, Plat, Plin2, Plod2, Pm20d1, Pmaip1, Prdx1,
Prkar2a, Prpf4b, Prps2, Prrg3, Ptbp1, Ptbp3, Ptgr1, Ptgr3, Ptms, Ptn, Rad50, Rassf2, Rcn1, Rdx, Rell1, Rest, Retreg1, Rnaset2b, RP23-221P20.2, Rpl37a, Rpl37rt, Rps27l, Rrm1, Rrm2, S100a6,
Sdcbp, Sdccag8, Serp1, Sgo1, Shisal2b, Skic8, Rfc1, Slc71a2, Snhg11, Soat1, Sowahc, Sox11, Sox9, Sparc, Sparcl1, Spc25, Spr, Spta1, Srek1ip1, Stk17b, Styx-ps, Suclg2, Swap70, Syn3, Tagln,
Tceal9, Tcf4, Tcfl5, Tgoln1, Thbs1, Tjp2, Tm4sf1, Tmem87a, Tmpo, Tnc, Tnfaip1, Tnks2, Top2a, Tpm3-rs7, Tpm4, Trmt6, Trps1, Tsn, Tubb6, Ubc, Vim, Vxn, Zbtb18, Zbtb20, Zfp367

Down-regulated or lower (250):
Pknox2, Ptprr, Gm45062, Fbxl16, Arl8a, Ube2h, Bcl7a, Pcid2, Olfm1, Zfp938, Trp53inp2, Cacna2d1, App, mt-Co3, Psmd11, Clcn4, Elmo1, Prkacb, Cbln2, Vat1l, Vti1b, Kif3c, Pdk3, Map6, Scn3a,
Npepps, Rala, RP23-296K6.1, Scn2a, Zfhx3, Hnrnpa1, Epb41l1, Tuba1a, Cspg5, Myo5a, Marcksl1, Mef2c, Mmd, Rnf41, Ccdc88a, Casz1, Arnt2, mt-Co2, Rprm, Cyb5b, Cd47, Commd7, Kdm5c, Add2, Cfl1,
Ufm1, Insig1, C2cd4c, Septin6, Dnm3, Nrip3, Mapk6, Mocs2, Ube2d1, AK157302, Mab21l1, Samd8, Grin2b, Rad23b, Grem2, Nav1, Nrsn1, Bcat1, Tshz2, Gng2, Srgap2, Ca8, Usp22, Mageh1, Cpne8,
Nutf2, Sh3glb1, Pde3a, Spock3, Prxl2a, Zbtb4, Dact3, Arln, Ebf1, Adcy1, Ubqln1, Cadm2, Syt11, Sqle, Gnao1, Cltc, Atp2a2, Idi1, Nbea, mt-Atp6, Wdr13, Ssr2, Fgf12, Uqcrb, Lrrc8b,
Ywhaz, Ulk2, Jakmip2, Cdc50a, Inpp5f, Atp6ap2, Arl8b, Pcdha4, Tafa2, Scd2, Serbp1, Cadm4, Arl2bp, Armc8, Fads1, Sc5d, Hoxa4, Smim14, Gabbr2, Dscam, Cpne1, Cntn1, Fkrp, Sh3bp5, Psmd7,
Nefm, Fem1b, Snn, Gpatch11, Klhl23, Elavl3, Trim37, Sema5a, Arhgef7, Dpy19l1, Zfp846, Ankib1, Ube2e1, Sppl3, Mapre2, Gm13423, Snx27, Actr3b, Ppp3cb, Tubb2b, Rab3b, Cycs, Snap29, Med23, Dcun1d4,
Pcdha5, Cpsf6, Siah2, Rps13-ps1, Egfl8, Gm3696, Ntm, Kifap3, Stat3, Adcy5, Gria2, Rab5c, Ptp4a1, Slc4a1ap, Celf2, Sbf2, Zdbf2, Cmpk1, Jund, Lss, Slc6a6, Glud1, Yars1, AI593442, Ap4s1,
Spcs2, 4833439L19Rik, Aplp1, Epb41l3, Eps15, Gnb1, Mapt, Snx17, Slc25a34, Cyp51, Nefl, Nars2, Pde4b, mt-Cytb, Pfn2, Gnas, Hmgcr, Snap91, Rbm18, Strn4, Isca1, Unc13a, Ncam1, Pgap1, Prkce,
Ssbp2, Pja1, Plppr4, Bmerb1, Qdpr, Rab9, Spast, Chst10, Stat1, Nptx1, Ccny, Gm21596, Gm29216, Dner, Tenm3, Agtpbp1, Enpp5, Enc1, Ark2c, Gpr85, Ctnnb1, Plagl1, Btbd1, Xlr3c, Ptges3,
Isoc1, mt-Nd2, Eif4g2, Ybx3, Lrp8, Rpl31, Grb2, Lin7c, Sh2d1a, Slc1a2, Sv2a, Lgi1, Slitrk5, Atad1, Ube2n, Scoc, Ulk4, Prkcb, Hspa12a, Atp2b1, Fam241a, Fos, Usp14, Sidt1, Prkar1a

Study: GSE136409
